Organism: Homo sapiens
Source: Harmonizome dataset CM4AI KOLF21J CRISPRi Gene Perturbation Atlas
Set type: gene perturbation
Association: gene-gene perturbation associations by differential expression of gene A following perturbation of gene B
Measurement: gene expression by RNA-seq

Increased expression (238):
TPBGL IL22RA1 PRELP TRIM16 MGAM2 UGT1A6 PCDHB7 OR2B6 MRPL53 SH2D6 LMO1 PAX6 BSND SERPINA10 HLF FAM90A26 FOLR1 INHBC MYBPHL EGFLAM SLC26A1 RXFP2 NPPC IZUMO3 SCN2B
ASB17 SNAP25 PLXNB3 LBX2 IL2RB TRPC5OS CPLX4 NRXN2 AIPL1 LDHC CHRNB3 MYL3 TPPP OIT3 S100A5 LONRF3 SPINT3 GFI1 OTUD6A TDRD6 CELA1 CPB1 PRSS36 MAGED4 TMEM82
GMNC SEC24A NMUR2 C17orf113 BANP CCER2 MYH6 KRT86 SRGN SPRR2B FIMP1 PDC C20orf202 SPATA31F3 ZNF705A RAG2 SPATS1 GARIN6 CFAP206 CIROP KASH5 RTL9 CRACDL G6PC1 LORICRIN
DEPP1 H3-5 EIF2S3B ARL14EPL GATA5 CNTN6 OR8D4 AXDND1 CLDN2 CLDN9 C1orf87 PRB2 PCDHA5 ACOT4 TMEM229B ATP13A4 NDRG1 SCN10A ANXA10 DLK1 GPR84 ARMC12 OR2D2 HIVEP3 S100G
GJD3 SPDYC PRR18 BHLHA9 C1orf167 SRPX2 CLCF1 IL18 AMMECR1L GLYATL3 FNDC8 ZNF366 BCL2L15 BMX CLEC4A OR3A1 ROR2 ZNF679 ACSM1 KMO MOG ALOX5AP MAEL NUTM2A POU3F3
TTLL10 HSD11B1 RGS11 TEX11 VWA7 VWA3B FSHR SHISA8 C22orf42 CGB2 EMP1 LRRC19 FGB FGR ADAM2 KAZALD1 ITGB2 KNTC1 NCR3 PIH1D2 POTEJ TECTB ANKRD30B MS4A12 ASCL3
POPDC2 CHRDL2 GOLGA8R ZPBP TCN1 MNX1 ISLR2 SMCO3 SNAI2 RAMP1 DHRS9 CRTAM GRM2 CFB AMIGO3 MMP13 SERPINB4 CACNA2D4 MYADML2 CD8A KCNH3 CLCA4 ADRA1B KCNA7 TGM4
KCNJ15 GSC2 PFN4 SLX1B DNAJB7 PADI1 ARHGAP40 GALNT18 TP53TG5 ALPK1 ZNF446 VWA5B1 LIN28B LYPD1 FMNL2 ACVR1 MPP2 ZNF253 MYT1L INKA1 RBM43 SLC4A4 IL15 PABPC4 SOBP
TTC23L PALLD DUSP22 KLHL29 KLF7 SLC38A5 DPH3 CREG2 SMARCD1 DNAJC3 MGAT5 CYFIP1 PLD3 PAPOLG TBC1D2B HECTD3 RBL2 DYRK3 WDR17 HERC6 MRPL45 INPP5K SWI5 SP140L SLC25A37
DNMT1 HPS3 NREP DDI2 RBP7 PIGU PIP4P1 RASGRP1 HMBOX1 PDHA1 C11orf98 PCNX4 TRIM33

Decreased expression (118):
- DNAI2 (dynein axonemal intermediate chain 2)
- FMO1 (flavin containing dimethylaniline monoxygenase 1)
- DNAH2 (dynein axonemal heavy chain 2)
- CYSRT1 (cysteine rich tail 1)
- RHOH (ras homolog family member H)
- SPATC1L (spermatogenesis and centriole associated 1 like)
- FLNC (filamin C)
- FAM114A2 (family with sequence similarity 114 member A2)
- RIPK4 (receptor interacting serine/threonine kinase 4)
- KCNJ13 (potassium inwardly rectifying channel subfamily J member 13)
- JUN (Jun proto-oncogene, AP-1 transcription factor subunit)
- CHRM3 (cholinergic receptor muscarinic 3)
- MT1M (metallothionein 1M)
- PAQR6 (progestin and adipoQ receptor family member 6)
- SP100 (SP100 nuclear body protein)
- CRYGN (crystallin gamma N)
- LRRC61 (leucine rich repeat containing 61)
- FGF20 (fibroblast growth factor 20)
- ACP2 (acid phosphatase 2, lysosomal)
- KCNAB1 (potassium voltage-gated channel subfamily A regulatory beta subunit 1)
- TNFRSF6B (TNF receptor superfamily member 6b)
- DACH1 (dachshund family transcription factor 1)
- SCIMP (SLP adaptor and CSK interacting membrane protein)
- ID3 (inhibitor of DNA binding 3)
- TSEN15 (tRNA splicing endonuclease subunit 15)
- DIRAS1 (DIRAS family GTPase 1)
- PGAP1 (post-GPI attachment to proteins inositol deacylase 1)
- KCNAB3 (potassium voltage-gated channel subfamily A regulatory beta subunit 3)
- WDR93 (WD repeat domain 93)
- SHISA7 (shisa family member 7)
- SLC22A1 (solute carrier family 22 member 1)
- HMOX2 (heme oxygenase 2)
- CLK2 (CDC like kinase 2)
- ISY1 (ISY1 spliceosome associated protein)
- B9D2 (B9 domain containing 2)
- MROH9 (maestro heat like repeat family member 9)
- FBP2 (fructose-bisphosphatase 2)
- C2CD4D (C2 calcium dependent domain containing 4D)
- SDS (serine dehydratase)
- NDNF (neuron derived neurotrophic factor)
- RSPH9 (radial spoke head component 9)
- WASHC1 (WASH complex subunit 1)
- ADAM8 (ADAM metallopeptidase domain 8)
- EPHA5 (EPH receptor A5)
- INHA (inhibin subunit alpha)
- MTRFR (mitochondrial translation release factor in rescue)
- ACOX2 (acyl-CoA oxidase 2)
- KLK5 (kallikrein related peptidase 5)
- PDZRN4 (PDZ domain containing ring finger 4)
- CBARP (CACN subunit beta associated regulatory protein)
- USP6 (ubiquitin specific peptidase 6)
- GALNS (galactosamine (N-acetyl)-6-sulfatase)
- ZNF497 (zinc finger protein 497)
- C6orf136 (chromosome 6 open reading frame 136)
- HINFP (histone H4 transcription factor)
- RAE1 (ribonucleic acid export 1)
- SLC2A4 (solute carrier family 2 member 4)
- FBP1 (fructose-bisphosphatase 1)
- LDHB (lactate dehydrogenase B)
- ARL6IP1 (ARL6 interacting reticulophagy regulator 1)
- SELENOF (selenoprotein F)
- NUDT4B (nudix hydrolase 4B)
- RGPD1 (RANBP2 like and GRIP domain containing 1)
- PAQR8 (progestin and adipoQ receptor family member 8)
- HGS (hepatocyte growth factor-regulated tyrosine kinase substrate)
- KMT5B (lysine methyltransferase 5B)
- NME6 (NME/NM23 nucleoside diphosphate kinase 6)
- CENPI (centromere protein I)
- SYT3 (synaptotagmin 3)
- ZNF250 (zinc finger protein 250)
- GCA (grancalcin)
- ELF3 (E74 like ETS transcription factor 3)
- GOLM2 (golgi membrane protein 2)
- HIKESHI (heat shock protein nuclear import factor hikeshi)
- TUBA1A (tubulin alpha 1a)
- CEP15 (centrosomal protein 15)
- NTAQ1 (N-terminal glutamine amidase 1)
- POLD4 (DNA polymerase delta 4, accessory subunit)
- DTX3L (deltex E3 ubiquitin ligase 3L)
- BEX3 (brain expressed X-linked 3)
- GEN1 (GEN1 structure-specific endonuclease)
- ZMAT1 (zinc finger matrin-type 1)
- KNL1 (kinetochore scaffold 1)
- ZNF460 (zinc finger protein 460)
- ATP1B3 (ATPase Na+/K+ transporting subunit beta 3)
- IGDCC3 (immunoglobulin superfamily DCC subclass member 3)
- KCNK10 (potassium two pore domain channel subfamily K member 10)
- INTS4 (integrator complex subunit 4)
- UTP3 (UTP3 small subunit processome component)
- TBC1D12 (TBC1 domain family member 12)
- ALDH4A1 (aldehyde dehydrogenase 4 family member A1)
- BDH1 (3-hydroxybutyrate dehydrogenase 1)
- MCEE (methylmalonyl-CoA epimerase)
- FRA10AC1 (FRA10A associated CGG repeat 1)
- NDUFB4 (NADH:ubiquinone oxidoreductase subunit B4)
- FNBP1 (formin binding protein 1)
- YARS1 (tyrosyl-tRNA synthetase 1)
- TCF20 (transcription factor 20)
- TUG1 (taurine up-regulated 1)
- EIF5B (eukaryotic translation initiation factor 5B)
- CFAP92 (cilia and flagella associated protein 92 (putative))
- C20orf203 (chromosome 20 open reading frame 203)
- TMED9 (transmembrane p24 trafficking protein 9)
- CTPS2 (CTP synthase 2)
- CLCN7 (Cl-/H+ antiporter 7)
- ZDHHC9 (zDHHC palmitoyltransferase 9)
- MORN4 (MORN repeat containing 4)
- CXCL6 (C-X-C motif chemokine ligand 6)
- ATP6V0A1 (ATPase H+ transporting V0 subunit a1)
- LCLAT1 (lysocardiolipin acyltransferase 1)
- CHMP4A (charged multivesicular body protein 4A)
- PKP3 (plakophilin 3)
- EXOSC8 (exosome component 8)
- WDR3 (WD repeat domain 3)
- CRYZ (crystallin zeta)
- TMEM41B (transmembrane protein 41B)
- AAMDC (adipogenesis associated Mth938 domain containing)
- EPOR (erythropoietin receptor)

Gene set: MLLT3
myeloid/lymphoid or mixed-lineage leukemia (trithorax homolog, Drosophila); translocated to, 3.  (NCBI Entrez Gene Database, 4300)
